Gene list: BRD-K61033289_15-Deoxy-?12,14-prostaglandin J2_HCC515_24.0_h_10.0_um
Species: Homo sapiens
Database: Harmonizome dataset LINCS L1000 CMAP Signatures of Differentially Expressed Genes for Small Molecules
Set type: small molecule perturbation
Association: gene-small molecule associations by differential expression of gene following small molecule perturbation
Measurement: gene expression by L1000 assay

Increased expression (61):
PKP1 PIR RGCC MSRB1 FOSL1 AHCYL2 AKR1B10 TRIM16 ALDH3A1 SLC7A11 AKR1C1 TXNRD1 GPX2 HSPA1A G6PD TSPAN7 SERPINB5 LIMCH1 NQO2 CBR3 EPHX1 GCLM ITGA6 PGD UCHL1
GCLC ABCC3 GLA TALDO1 ALAS1 TENT5A SPP1 CBR1 PHLDA1 NQO1 MLLT11 HMOX1 CYTL1 COCH IER5 BAG3 RIT1 TGFBI RAP1GAP CTSL SFN PLEC ADM ME1 ALDH3A2
PLIN2 SLC7A8 GPC1 AKR1B1 TXN ABHD4 AKR1C2 1060P11.3 CDKN1A C6orf62 DNTTIP2

Decreased expression (24):
RBBP4, KRT7, LAMP5, MTA1, COL4A1, AKAP12, TLR4, MUC16, AREG, TM4SF4, SULF1, TPM1, SPINK1, ESR1, PLAAT4, GTPBP8, THBS2, LUM, GUCY1A1, DEPP1, IGFBP3, H4C3, IGFBP7, SPDEF
